Genes Down-Regulated In Neuro2a Htt25Q-ni Vs Htt72Q-ni Vs Htt72Q-i: Transcriptional Signature 2 PMID28743452
Mus musculus, Enrichr library HDSigDB Mouse 2021

Study: PMID:28743452
Set type: gene signatures collected for Huntington's disease research
Resource: https://www.hdinhd.org/

Genes (745):
A2m, Abat, Abca1, Abcc3, Abcd1, Abcd3, Abhd2, Abl1, Acap2, Acly, Actg1, Acvrl1, Adam19, Adcy6, Agfg2, Ago2, Ak1, Akap6, Akt1, Aktip, Alb, Aldh4a1, Amot, Ank3, Anxa6,
Anxa7, Apoa1, Apob, App, Arg1, Arhgef6, Arl6ip1, Arrb1, Arrb2, Arvcf, Ascc2, Asf1b, Asgr1, Ash1l, Atf2, Atf7ip, Atg5, Atic, Atp13a2, Atp1a1, Atxn7, Aurkb, Babam2, Bag6, Bambi,
Bard1, Bcap31, Bcl2l1, Bcl6, Bcor, Becn1, Birc5, Bmi1, Bmp7, Bmpr1a, Bmpr2, Bmyc, Bnc2, Bok, Brca1, Brd4, Bst2, Bub1, Cacna1a, Calcoco1, Calm3, Calr, Camk2a, Canx, Capn1,
Cav1, Cavin2, Cbfb, Cbs, Cbx1, Cbx4, Cbx5, Cbx6, Cbx8, Ccdc18, Ccdc85b, Ccdc92, Ccna2, Ccnd1, Ccne2, Ccnf, Ccnh, Ccnk, Ccp110, Cct3, Cdc25a, Cdc27, Cdc42, Cdc45, Cdc5lrt1,
Cdc6, Cdca2, Cdca8, Cdh1, Cdh17, Cdh2, Cdk1, Cdk18, Cdk2, Cdk4, Cdk7, Cdk9, Cdkn1a, Cdkn2a, Cdon, Cebpe, Cenpb, Cenph, Cep131, Cep170, Cep250, Cep68, Cflar, Cftr, Cga,
Chaf1b, Chgb, Chn2, Chrna5, Chst11, Chsy1, Cib1, Cited2, Ckap2l, Clta, Cltc, Cnot6l, Col14a1, Col4a1, Col7a1, Cops5, Cp, Cplx2, Cpsf7, Crebbp, Crk, Crkl, Csf1, Csnk2a1, Csnk2a2,
Csnk2b, Ctbp1, Ctbp2, Ctla4, Ctnnb1, Ctso, Cul3, Cux1, Cxxc4, Dab2, Daxx, Dcbld2, Dctn2, Ddb1, Ddit3, Ddx3x, Ddx5, Ddx60, Dgki, Diablo, Disc1, Dixdc1, Dkk1, Dkk3, Dlg1,
Dlg3, Dlgap5, Dnmt1, Dnmt3a, Dnmt3b, Dpysl5, Dst, Dstn, Dstyk, Dtnb, Dtnbp1, Dtx3l, Dyrk1b, E2f1, E2f7, Ecsit, Ect2, Eef1d, Eef2, Efna5, Egfr, Egr1, Ehmt2, Eif2ak2, Eif3f,
Eif3h, Eif4a3l1, Eif4h, Eif6, Elac2, Elavl1, Emid1, Emilin1, Eng, Eno1b, Enpp1, Enpp3, Ep300, Epb41l1, Epha8, Eps15, Eps8, Erbb2, Erbb3, Erbin, Esco2, Esf1, Esr1, Ets1, Ewsr1,
Exoc1, Exoc4, Ezh2, F2, F2r, F5, F8, Faap20, Fam117a, Fam13c, Fam168a, Fam20b, Fanca, Fbxo25, Fbxo34, Fbxo6, Fbxw7, Fez1, Fga, Fgd2, Fgf1, Fgfr2, Fgfr3, Fhl1, Fhl2,
Fkbp10, Flnb, Fn1, Fnbp1, Fnta, Foxk2, Foxp1, Frmpd1, Fst, Fzd4, Fzd5, Fzd7, Fzr1, G3bp1, Gadd45a, Galnt12, Ganab, Gapdhrt2, Garem1, Gata1, Gatad2b, Gca, Gfi1b, Gins2, Gins3,
Gins4, Gipc1, Gja1, Glo1, Gnb1, Golm1, Golm2, Gprasp1, Grb2, Gsk3b, Gtf2b, Gtf2f2, Gucy1b1, H2ax, H3c2, Hand2, Haus1, Hdac1, Hdac11, Hdac2, Hdac3, Hdac4, Hdac6, Hdac7, Hdac9,
Herc2, Hgh1, Hgs, Hipk1, Hmgb1, Hnf1a, Hnf4a, Hsf2, Hsf4, Hsp90aa1, Hsp90ab1, Hspa12a, Hspa1b, Huwe1, Icam2, Id1, Ift54, Igf1, Igf2bp3, Igfbp5, Igsf3, Ikbke, Ikbkg, Il2ra, Ilk,
Immt, Ing4, Ing5, Ino80d, Inpp5d, Inppl1, Insr, Iqcb1, Irf2, Irf7, Irf8, Isoc1, Itga4, Itga8, Itgav, Itgb1, Itgb3, Itgb4, Itpr3, Itsn1, Ivd, Jade2, Jpt2, Jun, Kat2b,
Kat5, Kat7, Kcnab1, Kcnc1, Kcnd3, Kdm5b, Kif2c, Kifc5b, Kit, Klf10, Klf12, Klf5, Klhdc10, Kpnb1, Kremen1, Kri1, Krt17, Ktn1, Lgals3, Lgals3bp, Lhx2, Limch1, Lin54, Lnpep, Lnx1,
Luc7l2, Lyl1, Lyn, Macf1, Mad2l1, Mad2l1bp, Maged1, Maged2, Map3k7, Mapk1, Mapk13, Mapk3, Mapk8, Mapk8ip1, Mapk9, Mapt, Matr3, Mavs, Mcm2, Mcm3, Mcm5, Mdfi, Mecp2, Med29, Mest,
Mfn2, Mis12, Mis18a, Mlh1, Mlkl, Mllt1, Mllt10, Mllt3, Mms19, Mob1b, Mpdz, Mpg, Msh6, mt-Co2, Mta1, Mta2, Mtap, Mtfr2, Mtor, Mtpn, Mttp, Mxra7, Mybbp1a, Mylip, Myo10,
Myo5a, Myoc, Myod1, Nacc2, Nbeal2, Nbn, Ncapd2, Ncapg, Nck1, Ncor2, Ndc80, Ndel1, Ndufv2, Necab1, Nedd4, Nedd8, Nefm, Nek2, Nek3, Nelfb, Net1, Nfatc2, Nfib, Nfic, Nfyb,
Nfyc, Ngfr, Nlk, Nmi, Nop2, Nos3, Npm1, Nptn, Npy, Nr1d2, Nr1h2, Nr3c1, Nrcam, Nrip1, Nrxn1, Nscme3l, Nuak1, Nucleolin, Nudt21, Nuf2, Numa1, Nxpe3, Ogdh, Oip5, Olfm1,
Olfml3, Onecut1, Optn, Pacsin1, Parp1, Parpbp, Paxip1, Pcbd1, Pcdhgc3, Pcgf1, Pclaf, Pcna, Pcolce, Pcyox1, Pde4a, Pde4b, Pdia3, Pdia4, Pdlim5, Pdpk1, Pdzd2, Pfdn1, Phactr2, Phb2, Phc2,
Phc3, Phox2a, Pias2, Pias4, Pik3r1, Pitx3, Pkp4, Plcg1, Plekha5, Plekhg5, Plin3, Plk1, Pls3, Plxna1, Pmf1, Pml, Pno1, Pnp, Polr1e, Polr2a, Polr2f, Ppfibp2, Ppihl, Ppp1cc, Ppp1r10,
Ppp2ca, Ppp2r1a, Ppp5c, Prc1, Prickle2, Prkaa1, Prkaca, Prkci, Prmt1, Prpsap1, Prr14l, Prrc2a, Prtg, Psma6, Psmc1, Psmc5, Psmd6, Ptk7, Ptn, Ptpn1, Ptpro, Ptprz1, Pwwp3a, Pxn, Rabgap1,
Rac1, Racgap1, Rack1, Rad18, Rad21, Rad50, Rad54l, Radil, Ranbp1, Ranbp9, Rap1a, Rapgef5, Rapgefl1, Rb1, Rbbp4, Rbfox1, Rbl1, Rbl2, Rbm39, Rcc1, Rcc2, Rgs3, Rhoa, Ring1, Rnd2,
Rnf2, Rnf5, Rpa1, Rpl14, Rps14, Rragd, Rtkn2, Runx2, Ruvbl1, Ruvbl2, Ryk, S100a9, Sccpdh, Sctr, Serpine1, Setdb1, Sf3b4, Sfn, Sfpq, Sgo1, Sh3gl2, Sh3kbp1, Shc1, Sin3a, Sin3b,
Sipa1l2, Sirt1, Sirt2, Ski, Skil, Slc25a5, Slc29a1, Slc31a1, Slc36a1, Slc40a1, Slco2b1, Slit3, Smad1, Smad2, Smad3, Smad4, Smad6, Smarca4, Smarcad1, Smarce1, Smurf1, Smyd3, Snrk, Snta1, Snx6,
Sobp, Sod1, Sohlh2, Sox2, Sox30, Sox8, Sp1, Sp3, Spi1, Sptbn4, Sqstm1, Src, Srebf1, Srebf2, Srgap3, Sri, Srpk1, Srpk2, Ssr3, Ssrp1, St3gal4, Stard13, Stat1, Stat3, Stat5a,
Stat6, Stk11, Ston1, Stub1, Sugt1, Sumo1, Sumo2, Sumo3, Suv39h1, Suz12, Syk, Synj1, Syt1, Tbl1xr1, Tbp, Tcf4, Tcp1, Tef, Tfap2a, Tfcp2, Tgfbr1, Tgfbr2, Tgm2, Thbs1, Them6,
Thop1, Tinf2, Tle6, Tln1, Tmeff2, Tmem108, Tmem209, Tmem64, Tmpo, Tmtc2, Tnik, Tnks, Tnks2, Tnrc6b, Tomm20, Tpr, Tradd, Traf2, Trerf1, Trib2, Trim25, Trim8, Tsc22d1, Tsg101, Tshz2,
Tuba1b, Tuba4a, Tubb4b, Tyk2, Ubap2, Ubc, Ubd, Ube2h, Ube2k, Ube2s, Ube4b, Ubl4a, Ubqln1, Ubqln4, Ubtf, Ubxn6, Unc5a, Usf1, Usp7, Utrn, Vav2, Vcam1, Vcl, Vdr, Vhl,
Vkorc1, Vkorc1l1, Vwf, Wdr48, Wdr6, Wrnip1, Wwc2, Xpc, Xrcc6, Xtbd1, Ybx3, Ywhab, Ywhae, Ywhaq, Ywhaz, Yy1, Zbtb2, Zbtb38, Zfpm1, Zfr
